Set: Bentazepam
Species: Homo sapiens
Database: Enrichr library LINCS L1000 Chem Pert Consensus Sigs
Set type: genes differentially expressed after treatment with a drug or compound
Resource: https://maayanlab.cloud/sigcom-lincs/#/Download

Up-regulated or higher (241):
MT1G UPP1 IPO13 AXL DOCK4 EPB41L4B POLR3G TPD52L2 LIMS1 TBC1D31 ITPRID2 TOX3 UROD FDXR SMAD3 ALOX5 CYFIP2 CAPRIN2 PXN NOSIP DBN1 TUBA1A RNF19B SLC12A2 PRKCB
PDE10A SLC39A8 ST18 CNOT4 FCGR2A TIMM13 PTPRE PEX10 JCHAIN ABCG1 SH3BGRL MAGEA3 JADE2 PSMA7 LHFPL2 AGO3 CIAPIN1 TUBB2A LEF1 PARP12 PLAAT3 PSD3 AUTS2 LOXL2 AMIGO2
CSGALNACT1 MT2A HLA-DQA1 CEACAM6 ADRB2 PAPSS2 NT5E RNF44 AREG FABP5 MTUS1 MAGEA6 MRPL18 TOR1B EBNA1BP2 RPS27L SSBP2 MSN ATP5IF1 NAT1 LSM5 MAP4K4 LSM7 SMYD3 CYP3A5
TFPI MMP1 ITM2A MAGEA1 FLNB CXCL5 OSBPL3 POP5 PSPC1 LAMC2 CRABP1 SORL1 STAP1 CLGN CXCL2 SCGB2A1 ITGA3 PRAME CLIP2 SHB BST2 PON2 HSPA4L ZMAT3 DDX10
SATB2 EMP3 PROM1 CCNB2 ALCAM LIN28A CLEC11A RPL26L1 CKS2 CHST11 CDA LAMB3 TLE1 HOXB7 ECI2 PSMB7 ATG3 COCH SCGB2A2 RALA GDF15 IER5 TGFBI PLPP2 FTSJ3
KCNN2 CXCL3 TIMP1 MAGEA4 F13A1 DEFB1 SLC26A2 PLK1 PPP3CA CDC20 MAGEA12 LARP1 MPRIP PLEKHM1 KCNS3 HMG20B PLK2 PPDPF HSPA5 PTGER2 JARID2 PDE6D FGF13 NPTX2 IFIT1
GPM6B PCDH9 MKNK1 SERPINA1 BAG3 PARP8 DDX41 CD69 CTNNAL1 GPRC5A TPBG SAP30 MT1E MAGEB2 MLPH OPHN1 PRPF4 DLK1 SCGB1D2 ITGA6 FOXD1 DLC1 EPHA3 MBNL1 BCAR3
NUP93 HMMR GOLM1 ST6GALNAC5 HOMER2 IRF7 TOB1 MT1H TMPRSS3 NHP2 MSX1 EFNA5 RGS2 METRN PHLDA3 BAMBI HOMER3 SESN1 TBC1D9B DDB2 ITGA4 KIF20A GAL IFI27 HSPE1
ITGAV SUSD4 TUBB6 TPST2 CLTB CYTL1 SERPINA5 MMP10 BCHE PMEPA1 BIK TGFB1 AP2B1 CAP1 TAB2 CDKN1A MT1HL1 KPNA2 GFRA1 PRKAR2B ESR1 PYGB GALNT10 ACOT9 NVL
LY75 ISG15 SMURF2 YTHDF1 PRPF6 CHST15 ITGA5 JMJD6 TMX4 TFF1 CAPN2 LEFTY1 HMGA1 COL4A5 SIL1 KIF14

Down-regulated or lower (246):
PPP1R15A, NOL3, LGALS3, MCM2, CITED1, FEN1, EZH2, DCUN1D4, CDCA4, HELLS, NELL2, THBS1, HILPDA, SLC5A6, CTSK, CSTA, RAD1, DDHD2, TNS3, TST, GPNMB, ZSCAN18, ASCL1, ALDH3A1, CAPG,
TCTA, CXADR, FHL1, TCEAL1, UCP2, SLC6A8, TCEAL9, LXN, OPTN, THAP12, GCLC, ZMIZ1, CCP110, TOPBP1, MCM6, DEK, SYT1, EIF5A, BID, SLC47A1, MTHFD2, PCP4, EML1, MCM5, DCN,
ACLY, MELK, ATP11B, LITAF, CPB1, TOP2A, DMD, SMPDL3A, NCAPD3, GCHFR, AP3M2, BASP1, RRS1, NQO1, SIAH2, WEE1, MPZL2, PKIA, AKR1C3, RETREG1, AKR1C2, ST3GAL5, CLNS1A, CLU, RAD51AP1,
ADI1, TMEM243, PIM1, IFITM1, ATP2A2, SYNE2, PLS3, TNNI2, PKIG, CADM1, PCYOX1, ALDH1A1, GLUL, ERGIC3, ATP6V1E1, CA9, LOX, NDRG1, TBX3, ITGAE, CRY1, USP14, CD36, LGALS2, CHEK1,
ARID5B, CREB3L2, GSTT1, SLC17A3, DEPP1, IDH1, TFRC, TNS1, EXT1, NUPR1, HTRA1, ENPP2, SERPINF1, ATP13A3, ADH1B, KLK5, SV2A, SPARCL1, TNFAIP2, IDH2, UBE2C, TALDO1, CRISPLD2, MPC2, MMP7,
SLC37A4, VNN1, SUV39H1, RAB11FIP1, RANBP1, THBS2, HMOX1, VEGFA, CDC45, COG5, SLC25A24, MCM3, ID4, MAPK1, TIMP3, SPART, KRT13, CREG1, SFRP1, MARCKS, C1S, ZNF395, PDZK1IP1, CLPX, AMOTL2,
LUM, DLD, HBB, GALNT6, CETN2, PDZRN3, AKR1C1, SCD, SPINT2, NT5DC2, DNM1L, RFC2, NUSAP1, HK2, UBE2A, PCLAF, PSPH, CYP1B1, ENO2, STON1, UBE2N, RRM2, PCK2, TTN, SELENBP1,
MCCC1, FXYD6, NDRG2, ABHD4, ATAD2, PRKD3, KLHL21, CASP1, NAMPT, GAS1, RHOBTB1, STATH, NR2F1, CRIP1, ZWINT, SPARC, OBSL1, AKR1B1, PALMD, CDK1, STC1, KRT5, ADAM28, COL6A3, TCN1,
CCNB1IP1, DUOX2, NR4A1, CAMK2N1, SNAI2, TAGLN, RAB33A, CES1, FBLN1, PID1, FOLR1, CD48, CALD1, AGR2, AKR1B10, PLIN2, C1R, KIF11, FANCI, PMM1, MXRA5, UNC119B, C3, COMT, MSMB,
DTL, RRM1, TSPO, INSIG1, RBL1, ADAMTS1, ADAMTS5, TACSTD2, PHGDH, SNCA, NRN1, YEATS4, JAM2, LRRC15, CCL2, DCAF16, IGFBP5, LMO4, SLIT3, MSH2, EMX2
